Organism: Homo sapiens
Source: Harmonizome dataset Carcinogenome Chemical Perturbation Carcinogenicity Signatures
Set type: small molecule perturbation
Association: gene-small molecule perturbation associations by differential expression of gene following small molecule perturbation
Measurement: gene expression by L1000 assay

Increased expression (142):
CDPF1, BLCAP, ABHD4, RPS6KA1, INPP1, KIFBP, P4HTM, MICALL1, TIMP2, DDB2, DNAJB2, CNPY3, MTHFD2, LRP10, ADGRE5, ABL1, TXNRD1, ASCC3, RFNG, RELB, CLPX, GNAI1, PCK2, TERF2IP, RAP1GAP,
ABCC5, KEAP1, GPC1, DUSP14, MAP7D1, CASC3, CPSF4, CCDC92, ABCB6, TWF2, ANKRD10, ATG9A, PPARG, GADD45A, FOSL1, P4HA2, TNIP1, NR1H2, SKIC2, UBE2A, TUBB6, PRKCD, TIGAR, AARS1, CTSL,
ADGRG1, ATP11B, POLD4, SRC, RALGDS, CCDC86, EPN2, ATG2A, GFOD1, KHDC4, KDM5A, PHLDA3, EIF4EBP1, ADO, PMAIP1, STAT3, SQSTM1, CDC45, MAPKAPK2, MINDY1, SYNGR3, XPC, CIAO3, SUN2, DUSP6,
CEMIP2, PTPN6, BECN1, LRPAP1, DDIT4, GTF3C1, TOR1A, CYCS, PLXNB2, CORO1A, CDKN1B, RBM15B, LSR, KCNK1, PHGDH, YIPF3, GPATCH8, MCOLN1, NISCH, LPGAT1, NPDC1, ANKRA2, MVP, DDR1, AEN,
CAMTA2, PLOD3, MDM2, TPRA1, KLHL21, YTHDF1, UBE3C, TBC1D10B, DNM2, HBEGF, IL4R, GCLC, DNM1L, SAR1B, TRIP12, TNFRSF10B, CDC42BPB, NUDT9, NBR1, FDXR, STX1A, SLC75A1, ATMIN, TEX10, ZMAT3,
DYRK3, IGFBP3, SLC1A5, BAX, MOK, SIN3B, HECTD4, TESK1, PROSER1, BTG2, LIF, PITPNM1, IGHMBP2, MCM3, PLK3, UBAP1, ULK1

Decreased expression (174):
FGFR4, ISOC1, ST6GALNAC2, HMGCR, TCTN1, ZW10, PEG10, CASP7, PECR, SOAT2, PLEKHJ1, ALDOC, HMGCS1, GNAS, IDH1, MSRA, PROS1, POLE2, LOC124907782, ITGAE, PSRC1, HAT1, OXA1L, RSU1, SLC35F2,
LSM6, RPIA, HEATR1, FDFT1, DERA, PKIG, PARP1, CRELD2, NRIP1, ANO10, CDK1, MYLK, SLC27A6, IARS2, PCCB, SLC25A13, MNAT1, TMEM97, STMN1, SCAND1, DNAJA3, PRPF4, VPS28, PGM1, CHEK2,
PLK1, HMGA2, CDC20, MRPL12, ADI1, BLMH, CCNA2, PGAM4, QPRT, MSH6, B4GAT1, BNIP3, MVD, GTF2A2, MTFR1, NIPSNAP1, ICAM3, PSMG1, SLC17A6, RAPSN, RHOBTB1, TCEAL4, OSGEPL1, PEG3, PPEF1,
SNX3, KRT35, PLS1, GPC3, FAM117A, MAP3K4, SERPIND1, FRMPD1, TARBP1, KDELR2, MSMO1, MUC7, TRAPPC3, FIG4, LBR, A1CF, SLC2A10, NUP133, SRBD1, UXT, ATP5MG, MTNAP1, NR1H4, AURKB, HS2ST1,
USP6NL, TLR4, CDK5R2, IDI1, AKR7A2, ECEL1, TMA16, DENND2D, ANXA6, DNAI7, ZNF780A, OCA2, SV2C, AMDHD2, PPP4C, MYOD1, GSTK1, LMBR1, CEBPA, ATP5F1C, HMGN2, ATP2B3, P2RY6, LIPC, PRAMEF13,
SUSD4, SCN11A, PHF24, RFC2, FIRRM, SNTG2, REEP1, CHRNA1, ITFG1, CCDC15, TRIB3, OCEL1, ZNF274, SDF2L1, ELP4, SDHB, DNAJB6, TAC1, PDSS2, SYNJ2BP, EBAG9, MYL9, SORL1, CWF19L1, PIGR,
SLC30A10, ATP6V0B, FHL2, AGGF1, VSNL1, NUBPL, TRIM36, PPFIA4, ATP5PO, HACD3, PLAAT2, HSPA8, SERPINA10, NUS1, UBE2L6, RBP1, PDE6A, OSBPL10, PXMP2, AMELX, MBD5, JRKL, SYP, MPZL2

Gene set: CRCGN009_HEPG2_24H:A15
o-aminoazotoluene 10.0 um perturbation at 24 h in HEPG2 (Carcinogenome)
